Organism: Homo sapiens
Source: Enrichr library LINCS L1000 Chem Pert
Set type: genes differentially expressed after treatment with a drug or compound
Resource: https://clue.io/

Up-regulated or higher (32):
- CD40 (CD40 molecule)
- FSCN1 (fascin actin-bundling protein 1)
- EPN2 (epsin 2)
- HLA-B (major histocompatibility complex, class I, B)
- ENSA (endosulfine alpha)
- BLOC1S1 (biogenesis of lysosomal organelles complex 1 subunit 1)
- CASP10 (caspase 10)
- FBXO21 (F-box protein 21)
- CNTN1 (contactin 1)
- DSG2 (desmoglein 2)
- BLNK (B cell linker)
- CPSF7 (cleavage and polyadenylation specific factor 7)
- AGPAT4 (1-acylglycerol-3-phosphate O-acyltransferase 4)
- EPB41L2 (erythrocyte membrane protein band 4.1 like 2)
- ATP11B (ATPase phospholipid transporting 11B (putative))
- PRKAG2 (protein kinase AMP-activated non-catalytic subunit gamma 2)
- FDFT1 (farnesyl-diphosphate farnesyltransferase 1)
- ABHD4 (abhydrolase domain containing 4, N-acyl phospholipase B)
- CDKL1 (cyclin dependent kinase like 1)
- MCOLN1 (mucolipin TRP cation channel 1)
- ZNF862 (zinc finger protein 862)
- ZNF821 (zinc finger protein 821)
- APOL5 (apolipoprotein L5)
- ACTL8 (actin like 8)
- ADCY2 (adenylate cyclase 2)
- C10orf95 (chromosome 10 open reading frame 95)
- POLE2 (DNA polymerase epsilon 2, accessory subunit)
- ACTN2 (actinin alpha 2)
- COL4A3 (collagen type IV alpha 3 chain)
- BATF (basic leucine zipper ATF-like transcription factor)
- SSBP2 (single stranded DNA binding protein 2)
- C1orf56 (chromosome 1 open reading frame 56)

Down-regulated or lower (24):
CREB3L1, EHMT1, KNG1, CALCRL, CNMD, GYS1, NPRL3, ALDH3A2, CCL5, AGL, AKAP13, WASHC3, SOS2, TRIB3, CASP1, EPHA3, DYNLL1, ATG9A, BIRC3, PTPN21, PRAF2, MMP1, FBXO21, ST3GAL5

Gene set: CPC017 MCF7 6H-jte 907-10.0
